Organism: Homo sapiens
Source: Enrichr library RNAseq Automatic GEO Signatures Human
Set type: genes differentially expressed between conditions of a GEO RNA-seq study

Up-regulated or higher (250):
PODXL, THBS1, PPIF, CHST14, PTX3, SKA2, POFUT1, VOPP1, GRB10, TBC1D9B, LPCAT1, FBL, CSGALNACT1, ATP2B1, SIPA1L1, ATP1B1, EPRS1, MMP14, CASP7, GANAB, B4GALT1, SLC25A5, ITGB1, IL11, TCF3,
NACC1, DENR, NUDCD3, TMED9, BICD2, EEF1D, TNFRSF21, COXFA4L3, L1CAM, SCRIB, COL4A1, PEG10, C3, MAPKAPK3, ACAT1, DNM1, TFRC, CALU, MARCKS, EMC6, PRMT1, NOTCH3, SLC25A13, ADAM19, CYCS,
CA9, KLHDC3, COL6A3, MICAL2, DDX21, FMNL1, SIRPB1, INTS13, CDC50A, LGALS3BP, TGFB2, KIF1C, MYBBP1A, NOLC1, HSPD1, HDLBP, STC1, LIMK1, MAPK6, ELFN2, LAD1, SETD7, INHBA, EPB41L3, ENSA,
HYOU1, FAM20C, BHLHE41, CCDC9B, MRFAP1, TRAF3, DUSP3, GALNT2, PMEPA1, GBA1, MYO18A, TEX2, NFIX, NIPSNAP1, COL12A1, TNIP1, MCAM, MTRNR2L8, PDIA3, PTMA, MTRNR2L12, AKAP12, EFEMP1, PFKM, RAD23A,
PFKP, COL5A1, RPUSD1, TOMM22, COL1A1, NES, SLC25A6, TCOF1, LONP1, DMBT1, TMX4, ADAM12, PLOD1, PDE8A, RAB13, EEF2, EEF1A1, HSPA5, IGFBP5, GPAA1, PPT1, SCG5, TUBA4A, TPM4, TXNDC12,
SRM, SLC25A10, SAMD4A, DHCR7, PODXL2, PRMT6, TRIB3, YBX3, CLUH, P4HB, ABCA1, GTF3A, IGF2R, PPP1CC, CYP1B1, RGS19, POLR1B, AHCY, PLOD2, ZW10, LOXL2, NOG, MTRNR2L1, COL4A2, SHB,
DSE, PXDN, EIF3F, CCN1, GYS1, TBL1X, TSKU, ATAD3B, PTPN11, ECHS1, TGM2, CD44, LRPPRC, MICAL3, G3BP2, IGFBP3, MKNK2, SMOX, SLC6A8, OGFR, HSP90AA1, PERP, LCN2, CXCL6, APLN,
MAZ, INSIG1, ERO1A, ATP1A1, DHTKD1, AMIGO2, SYNJ2BP, RABL6, LTBP2, TKT, CDK6, BAZ1A, CAV1, TGFBR1, PTPRF, VEGFA, SLC1A5, IMPDH2, NFE2L1, DDIT4, ERRFI1, PPAN, KDM2A, STC2, CSE1L,
CTSC, YWHAG, HSP90B1, KRT6B, RCC2, SOD2, EEF1A2, CANX, EIF4A1, PLXNA1, FAM3C, TNS3, BIRC5, PRKDC, LDLR, TNC, PALM3, MRPS25, LTBR, CALR, EPAS1, ERGIC1, INHBB, ROS1, ZNF664,
HEPHL1, EPHB4, DHX37, ADAM15, MYBL2, PRSS23, MTSS2, EMC1, NOMO2, SLIT2, NDUFS2, SRPRA, LAMB1, PRDX4, ZDHHC16, PFKL, GOLGA2, DCBLD1, ACO2, TXNDC5, VDR, AK4, PTGES, GHITM, HDGF

Down-regulated or lower (250):
NOTCH2NLA, MYH15, TXNIP, CDKN1A, CYTH1, FBLIM1, LAMA3, RHOF, RALY, CARD11, PKP1, BMAL2, WASF2, SGSH, DKK1, PSEN1, UNG, HIPK3, MMP9, MT-ND4, ZSWIM8, DSEL, PARP1, HMOX1, ETS1,
WSCD1, CLOCK, SPAG9, ATP2B4, VPS45, EPB41L5, TBC1D17, CXCL5, MYO5B, MAST4, MT-ND3, FKBP1A, ARHGEF11, SOX7, TWF1, PPP2R2C, PDE4DIP, FRMD6, AIDA, TMED4, PPIB, TMEM87B, LPGAT1, PGD, H3-3B,
FIBP, RASSF8, PI3, ZDHHC3, DNAJC11, CNTNAP1, EPHB6, IL23A, SPIRE1, ATP6AP1, SCCPDH, CCT3, NBPF9, SUCO, NRIP1, SGK1, KRT8, PLEKHG3, ALDH1A3, SQSTM1, ST3GAL1, ITGA3, MYADM, TMCC3, SYNE1,
RP11-1280N14.3, ARHGAP29, FAM91A1, CCDC50, LRRC41, WASH5P, GADD45A, EHD1, AAK1, TNFAIP3, NIBAN2, RP11-140L24.4, LPXN, PTBP3, CAPN2, SIRT7, CYFIP2, LAMC2, SPIN4, AC005077.14, KRT81, SLC37A3, COPA, SNX9, BTBD7,
NET1, BMP2K, RAD21, SMAD3, SLCO4A1, MTATP6P1, KRT85, NSD2, RP11-887P2.3, ARPC5, PLEC, MT-ATP6, AHNAK, PFN1, MYL12B, FRMD4A, TBCB, MT-ND2, JUNB, ANXA2, ENTPD3, KLF5, SYNJ2, DNTTIP1, FAR2,
FTH1, MAPKBP1, NEFL, KLF10, PDCD6IP, SMO, ZFYVE1, AGO2, CSTB, KRT19, PITPNA, CD9, CTDSP2, EFNB1, DYNLT3, TP53I11, CLDN4, WDFY1, ARPC1B, SYNE2, MYL12A, TMEM14B, HIF1A, CCNA1, DAB2,
MALL, POGK, FST, RAB8B, FNBP1L, PLS3, RAD54L2, SDCBP2, TMSB4X, FERMT1, ANTXR2, MCL1, EMP1, RC3H2, FOSL1, MT-CYB, TNFRSF12A, TMEM158, CRABP2, LNPEP, CCDC6, KRT7, DOCK4, TXNRD1, NIPA1,
LIF, CRIM1, MT-CO2, EPHA2, DNAJC5, MT-CO3, ARID3B, IL6ST, SLFN5, FAM43A, TSPAN5, STIP1, MKRN1, SGCB, IP6K1, STAT1, FYTTD1, CFLAR, STX1A, WWC3, DYNC1H1, SMARCD2, NAA30, RAB15, EIF4G1,
CMAS, NPNT, DGCR2, CAP1, SLC44A2, MT-CO1, GFOD3P, SMPD1, HIP1, NFKBIE, ZNF185, CLCN4, SNX7, TNS4, ATG16L1, ZNF292, C10orf55, SFT2D2, AHNAK2, DUSP6, SELENOT, CCND1, PIK3R3, CYP26B1, PLAU,
ADAMTS6, KLF6, CDCP1, RPS28, PARP12, OTULIN, MAN2A2, VCL, UHMK1, SERPINB2, BIRC3, PLXNA2, PLEK2, ITGA2, PKIA, GNPTAB, IMPDH1, KMT5A, SCAMP3, KLF13, CXCL3, TJP2, CTNND1, IRAK4, TAGLN2

Gene list: Data Whsc1 Sirna Pc3 GSE84868 1
Study: GSE84868
